Gene set: CA-17-XB39_0.1uM
Species: Homo sapiens
Database: Harmonizome dataset NIBR DRUG-seq U2OS MoA Box Gene Expression Profiles
Description: Dose=0.1uM, Hesperetin, Triglyceride Lowering Agents;TRPM3 Antagonists;Cytochrome P450 CYP1B1 Inhibitors;Lipid Lowering Agents;Antioxidants targeting CYP1B1, TRPM3 (Novartis, 72281)
Link: https://pubchem.ncbi.nlm.nih.gov/compound/72281
Set type: drug perturbation
Association: gene-drug perturbation associations by differential expression of gene following drug perturbation
Measurement: gene expression by RNA-seq

Increased expression (99):
- FAU (FAU ubiquitin like and ribosomal protein S30 fusion)
- RPS19 (ribosomal protein S19)
- RPL38 (ribosomal protein L38)
- RPS29 (ribosomal protein S29)
- RPLP2 (ribosomal protein lateral stalk subunit P2)
- UQCR11 (ubiquinol-cytochrome c reductase, complex III subunit XI)
- RPS27 (ribosomal protein S27)
- RPL37A (ribosomal protein L37a)
- MT1E (metallothionein 1E)
- COX8A (cytochrome c oxidase subunit 8A)
- NDUFA9 (NADH:ubiquinone oxidoreductase subunit A9)
- RPL41 (ribosomal protein L41)
- MZT2B (mitotic spindle organizing protein 2B)
- NAA38 (N-alpha-acetyltransferase 38, NatC auxiliary subunit)
- UQCR10 (ubiquinol-cytochrome c reductase, complex III subunit X)
- RPS3 (ribosomal protein S3)
- RPS10 (ribosomal protein S10)
- RPS21 (ribosomal protein S21)
- UBA52 (ubiquitin A-52 residue ribosomal protein fusion product 1)
- GSTP1 (glutathione S-transferase pi 1)
- RPS18 (ribosomal protein S18)
- RPL39 (ribosomal protein L39)
- ROMO1 (reactive oxygen species modulator 1)
- RPL36 (ribosomal protein L36)
- UBC (ubiquitin C)
- RPL37 (ribosomal protein L37)
- RPS15 (ribosomal protein S15)
- RPL18 (ribosomal protein L18)
- LAGE3 (L antigen family member 3)
- RPL28 (ribosomal protein L28)
- POLR2L (RNA polymerase II, I and III subunit L)
- ATOX1 (antioxidant 1 copper chaperone)
- OST4 (oligosaccharyltransferase complex subunit 4, non-catalytic)
- TMA7 (translation machinery associated 7 homolog)
- GUK1 (guanylate kinase 1)
- RPL35A (ribosomal protein L35a)
- PSMB6 (proteasome 20S subunit beta 6)
- MRPL13 (mitochondrial ribosomal protein L13)
- COX6A1 (cytochrome c oxidase subunit 6A1)
- LGALS1 (galectin 1)
- COX6B1 (cytochrome c oxidase subunit 6B1)
- POLR2F (RNA polymerase II, I and III subunit F)
- NDUFB7 (NADH:ubiquinone oxidoreductase subunit B7)
- OAZ1 (ornithine decarboxylase antizyme 1)
- TIMP1 (TIMP metallopeptidase inhibitor 1)
- PSMB7 (proteasome 20S subunit beta 7)
- MTLN (mitoregulin)
- RPSA (ribosomal protein SA)
- COX7A2 (cytochrome c oxidase subunit 7A2)
- C19orf33 (chromosome 19 open reading frame 33)
- COX5B (cytochrome c oxidase subunit 5B)
- PSMB3 (proteasome 20S subunit beta 3)
- RPL15 (ribosomal protein L15)
- MYL12B (myosin light chain 12B)
- TMEM109 (transmembrane protein 109)
- ANXA2 (annexin A2)
- DDTL (D-dopachrome tautomerase like)
- SSR4 (signal sequence receptor subunit 4)
- MRPL52 (mitochondrial ribosomal protein L52)
- S100A2 (S100 calcium binding protein A2)
- RPL18A (ribosomal protein L18a)
- UBL5 (ubiquitin like 5)
- UQCRQ (ubiquinol-cytochrome c reductase complex III subunit VII)
- DGCR6L (DiGeorge syndrome critical region gene 6 like)
- RPLP0 (ribosomal protein lateral stalk subunit P0)
- RNF181 (ring finger protein 181)
- ATP5F1E (ATP synthase F1 subunit epsilon)
- RPL32 (ribosomal protein L32)
- ZNHIT1 (zinc finger HIT-type containing 1)
- RPL19 (ribosomal protein L19)
- TMEM258 (transmembrane protein 258)
- ATP5F1A (ATP synthase F1 subunit alpha)
- BLVRB (biliverdin reductase B)
- MDH2 (malate dehydrogenase 2)
- RPS5 (ribosomal protein S5)
- RPS9 (ribosomal protein S9)
- FIS1 (fission, mitochondrial 1)
- RPL31 (ribosomal protein L31)
- TIMM17B (translocase of inner mitochondrial membrane 17B)
- MRPL41 (mitochondrial ribosomal protein L41)
- ATP5MF (ATP synthase membrane subunit f)
- MRPL14 (mitochondrial ribosomal protein L14)
- GPX1 (glutathione peroxidase 1)
- ATP6V0B (ATPase H+ transporting V0 subunit b)
- NDUFA3 (NADH:ubiquinone oxidoreductase subunit A3)
- ANAPC11 (anaphase promoting complex subunit 11)
- S100A9 (S100 calcium binding protein A9)
- MZT2A (mitotic spindle organizing protein 2A)
- NDUFB9 (NADH:ubiquinone oxidoreductase subunit B9)
- MT2A (metallothionein 2A)
- PFDN5 (prefoldin subunit 5)
- SNRPD2 (small nuclear ribonucleoprotein D2 polypeptide)
- PRDX5 (peroxiredoxin 5)
- ATP5MG (ATP synthase membrane subunit g)
- COXFA4 (cytochrome c oxidase associated subunit FA4)
- PXDNL (peroxidasin like)
- BCL7C (BAF chromatin remodeling complex subunit BCL7C)
- S100A6 (S100 calcium binding protein A6)
- LAMTOR4 (late endosomal/lysosomal adaptor, MAPK and MTOR activator 4)

Decreased expression (11):
SF3B6 MYL6 KPNB1 PPM1G MAGED1 PKM NFKBIA DHX33 KTN1 CMTM3 EI24
